Organism: Homo sapiens
Source: CM4AI KOLF21J CRISPRi Gene Perturbation Atlas, Harmonizome

Up-regulated genes (236):
ABCA13, ABCC9, ACP7, ACY3, ADGRF5, ADGRG3, AGER, AIRE, AKIRIN1, ALDH18A1, ALK, ALKAL1, ANXA13, APOH, ARHGEF38, ARMCX5-GPRASP2, ATAD2B, AVPR1A, BARX1, BAZ2B, BHLHA15, BMP3, BST2, C10orf143, C3orf22,
C9orf152, CATIP, CATSPERZ, CCDC116, CCDC166, CCDC27, CCN5, CD163, CD79A, CD84, CEACAM21, CFAP299, CFP, CHCHD10, CHI3L2, CLDN14, CLDN16, CLEC12A, CLEC18B, CMPK2, COXFA4L2, CPA3, CS, CSF1R, CSF3,
CSTF3, CSTL1, CUX2, CWC15, CYP4B1, DDX20, DDX55, DNAJC5G, DNTT, DOCK6, DRC7, EN2, ERAP2, ERN1, FABP12, FAM180A, FAM90A12, FANCM, FBXW11, FCRL2, FNBP4, GALR2, GCM1, GH1, GK3,
GNG8, GOLGA6D, GON4L, GPAT3, GPR37L1, GPR52, GTF2A1L, H2BK1, HBA1, HEPACAM, HEPHL1, HIGD2B, HSPA12A, HSPB1, HTR6, HUS1B, IARS1, IGF2, INSRR, IZUMO1, KCNJ9, KCTD4, KLHL10, KRTAP4-1, LAMB3,
LBX2, LCN1, LDHB, LGSN, LRRC36, LRRC72, LRRD1, LRTM3, LTA, LUC7L2, LY6S, MAGEB1, MED30, MEI4, MEIS1, MINDY2, MINDY4B, MMP16, MS4A5, MYO16, MYO1G, NDNF, NDP, NHLRC1, NMBR,
NOBOX, NPAP1, NPFF, NPFFR1, NPPA, NSG2, NUTM2D, ODF4, OR2L2, OR56A3, OR5A2, OR5V1, OVOL3, OXCT2, OXER1, P2RX1, P2RX2, P2RX4, P2RY13, P3H2, PADI1, PAG1, PCDHA9, PDIA3, PDLIM7,
PDZD9, PEAR1, PGLYRP2, PGM5, PHKA1, PIGU, PIK3IP1, PKHD1L1, PLA2G3, PLCG1, PLXNB3, PRELP, PRORP, PRSS54, PSG3, PSORS1C1, PXT1, PYHIN1, RALGAPA2, RASL11A, RAX, RBM18, REXO2, RNF185, ROPN1,
RSBN1, RUFY4, RXFP2, SBNO1, SBSN, SCT, SDR16C5, SDSL, SELENOS, SEPTIN10, SERPINE1, SIX3, SLC27A2, SLC6A2, SLC7A9, SLX1B, SMC3, SMPD1, SNAPC1, SOWAHA, SPDYE11, SSTR1, STMN4, TAS2R19, TBC1D26,
TBX22, TCEA3, TCF21, TCF23, TEX48, TM7SF2, TMEM205, TMEM242, TMEM275, TMEM64, TMPRSS15, TMTC4, TNFAIP3, TRIM15, TRIM44, TRIM77, TRNAU1AP, TRPC7, TRPV5, TSPAN8, TSPYL5, TTR, UCP3, UGT2B7, UNC13C,
USP50, VCX3A, VSTM2A, YRDC, ZAN, ZC3H12B, ZNF25, ZNF365, ZNF366, ZNF844, ZNF888

Silenced gene: RBBP6
